Organism: Homo sapiens
Source: Enrichr library LINCS L1000 Chem Pert
Set type: genes differentially expressed after treatment with a drug or compound
Resource: https://clue.io/

Up-regulated or higher (86):
- ABL1 (ABL proto-oncogene 1, non-receptor tyrosine kinase)
- AMDHD2 (amidohydrolase domain containing 2)
- AMT (aminomethyltransferase)
- AMZ2 (archaelysin family metallopeptidase 2)
- ANKRD12 (ankyrin repeat domain 12)
- ARHGAP28 (Rho GTPase activating protein 28)
- ARID1A (AT-rich interaction domain 1A)
- ARL4C (ARF like GTPase 4C)
- ATP2B2 (ATPase plasma membrane Ca2+ transporting 2)
- BAHD1 (bromo adjacent homology domain containing 1)
- BATF (basic leucine zipper ATF-like transcription factor)
- BAX (BCL2 associated X, apoptosis regulator)
- BCKDHB (branched chain keto acid dehydrogenase E1 subunit beta)
- BEND5 (BEN domain containing 5)
- BHLHE40 (basic helix-loop-helix family member e40)
- BTF3 (basic transcription factor 3)
- C19orf53 (chromosome 19 open reading frame 53)
- CA12 (carbonic anhydrase 12)
- CACYBP (calcyclin binding protein)
- CARMIL1 (capping protein regulator and myosin 1 linker 1)
- CASP6 (caspase 6)
- CBFA2T2 (CBFA2/RUNX1 partner transcriptional co-repressor 2)
- CD81 (CD81 molecule)
- CD84 (CD84 molecule)
- CDC20 (cell division cycle 20)
- CDHR1 (cadherin related family member 1)
- CDK16 (cyclin dependent kinase 16)
- CDK2 (cyclin dependent kinase 2)
- CDS2 (CDP-diacylglycerol synthase 2)
- CENPM (centromere protein M)
- CFAP45 (cilia and flagella associated protein 45)
- CHMP2B (charged multivesicular body protein 2B)
- CHRDL1 (chordin like 1)
- CHRND (cholinergic receptor nicotinic delta subunit)
- CIB2 (calcium and integrin binding family member 2)
- CIZ1 (CDKN1A interacting zinc finger protein 1)
- CLCN7 (Cl-/H+ antiporter 7)
- CLDN7 (claudin 7)
- CLN3 (CLN3 lysosomal/endosomal transmembrane protein, battenin)
- CLPX (caseinolytic mitochondrial matrix peptidase chaperone subunit X)
- CLTA (clathrin light chain A)
- COL1A1 (collagen type I alpha 1 chain)
- CPNE1 (copine 1)
- CR2 (complement C3d receptor 2)
- CRISP1 (cysteine rich secretory protein 1)
- CRISP3 (cysteine rich secretory protein 3)
- CRK (CRK proto-oncogene, adaptor protein)
- CTRB2 (chymotrypsinogen B2)
- DHX29 (DExH-box helicase 29)
- DLEC1 (DLEC1 cilia and flagella associated protein)
- DLGAP1 (DLG associated protein 1)
- DLGAP4 (DLG associated protein 4)
- DNAJC9 (DnaJ heat shock protein family (Hsp40) member C9)
- DSG2 (desmoglein 2)
- EHD2 (EH domain containing 2)
- EIF1AX (eukaryotic translation initiation factor 1A X-linked)
- EP400 (E1A binding protein p400)
- EPB41L3 (erythrocyte membrane protein band 4.1 like 3)
- EPRS1 (glutamyl-prolyl-tRNA synthetase 1)
- EPS15 (epidermal growth factor receptor pathway substrate 15)
- ERLIN1 (ER lipid raft associated 1)
- ETS2 (ETS proto-oncogene 2, transcription factor)
- FICD (FIC domain protein adenylyltransferase)
- FN1 (fibronectin 1)
- GHR (growth hormone receptor)
- GMNN (geminin DNA replication inhibitor)
- GPR12 (G protein-coupled receptor 12)
- HSD17B12 (hydroxysteroid 17-beta dehydrogenase 12)
- IL6ST (interleukin 6 cytokine family signal transducer)
- KDELR2 (KDEL endoplasmic reticulum protein retention receptor 2)
- MSH6 (mutS homolog 6)
- NAXD (NAD(P)HX dehydratase)
- NOTCH1 (notch receptor 1)
- NR0B1 (nuclear receptor subfamily 0 group B member 1)
- NTRK2 (neurotrophic receptor tyrosine kinase 2)
- PLXDC1 (plexin domain containing 1)
- PLXNA1 (plexin A1)
- PTGER4 (prostaglandin E receptor 4)
- RNASEH2A (ribonuclease H2 subunit A)
- RPL39L (ribosomal protein L39 like)
- SNAPC3 (small nuclear RNA activating complex polypeptide 3)
- SPP1 (secreted phosphoprotein 1)
- STK10 (serine/threonine kinase 10)
- TRIM2 (tripartite motif containing 2)
- TXN (thioredoxin)
- ZBTB35 (zinc finger and BTB domain containing 35)

Down-regulated or lower (77):
ACOX1, ADARB1, ADRA2B, ALDH3A1, ANGEL2, ANGPT2, AP1S1, AP1S2, APOE, APOOL, ARHGEF6, ATP5MJ, ATXN2L, BCLAF1, BICD2, BRCA2, BTBD3, CAD, CALM1, CALY, CANX, CCDC81, CCND2, CCND3, CD163,
CD8B, CDC14A, CHMP3, CHRNA4, CLCA2, COL16A1, COPS7B, DCAF11, DYRK2, EPHX2, FOXF1, GGT1, H2BC8, HOXB8, IDH3G, IFNA14, IFRD1, IKBKB, IKBKE, IL12A, INHBE, IPO7, IPO9, ISL1, KCNN3,
KCNQ1DN, KHDRBS1, KIF14, KLHL22, KNG1, MARS1, MBTPS1, MLEC, NALF2, NPHP4, NR4A2, NRIP3, PIGB, PRAF2, PRAMEF11, PRDM4, PTMA, PTPN21, RELB, TBX10, TCF12, WSB2, ZNF10, ZSCAN12, ZSCAN16,
ZYX, ZZEF1

Gene list: CPC007 A549 24H-ncgc00187945-01-10.0
